Organism: Rattus norvegicus
Source: Enrichr library DrugMatrix
Set type: genes differentially expressed in rat or human cells and tissues after a compound
Resource: https://ntp.niehs.nih.gov/drugmatrix/

Up-regulated or higher (306):
Abca2, Abhd14a, Acaa1b, Acaa2, Acadm, Acads, Acadvl, Acp2, Acsm2, Adcy3, Adora3, Adtrp, Afg3l2, Agxt2, Ahcy, Aifm1, Akr1a1, Alas2, Aldh3a2, Amhr2, Ammecr1l, Anapc11, Anapc2, Apoo, Arhgap39,
Arid2, Armc8, Asgr1, Atp1b1, Atp5mc3, Atp6v1a, Atp6v1h, Baat, Babam2, Banf1, Bckdhb, Bloc1s2, Bola1, Bsg, Calm3, Capn15, Ccng1, Ccs, Cd48, Cdc50a, Cdhr5, Cdipt, Cela1, Chrac1, Chst10,
Churc1, Clk4, Clpp, Cmbl, Cnpy3, Comt, Comtd1, Copb2, Cops4, Cops9, Copz1, Cox7a2l, Cox7b, Cpt1a, Crb3, Cryab, Csad, Csde1, Csrp1, Cstb, Cxcl12, Cyp51, Cyp7b1, Dapk1, Dars1,
Dctpp1, Dcxr, Ddc, Ddx1, Ddx27, Decr1, Defb1, Dexi, Dnajc15, Dnlz, Dohh, Dpp7, Dus1l, Dusp2, Eef2, Ehhadh, Eif2s1, Eif4a1, Eif5, Ephx1, Ewsr1, Fahd2a, Fam76a, Farp2, Fbln5,
Fmc1, Folr1, Fuom, Furin, G0s2, Gadd45gip1, Gal, Galnt11, Gamt, Gar1, Gemin6, Ggh, Glb1, Glod5, Glyatl2, Gnb1, Gng13, Gpx8, Grpel1, Gsta3, Guk1, H1f0, Hadh, Hadhb, Hao2,
Haus4, Hmgcs1, Hmgn1, Hspa8, Id3, Igfbp3, Inmt, Itm2c, Kcna2, Kdelr1, Kgd4, Khk, Klk1b3, Lage3, Lamp1, Lias, Lig1, LOC685548, Lrpap1, Ltn1, Lyz2, Lzts2, Macrod1, Maf1, Manba,
Map3k12, Mbd3, Mccc1, Med20, Mfn2, Mgat3, Mgat4b, Minpp1, Mpc1, Mrpl11, Mrpl15, Mrpl28, Mrpl52, Mrps12, Mrps23, Mrps24, Mrps25, Mrps33, Mrps35, Mrps5, Msrb1, Mtarc1, Nap1l4, Nat8f3, Ncbp1,
Ndfip1, Ndufa5, Nfe2l2, Nit2, Nlgn2, Nme1, Nr1h4, Nsf, Nsmce2, Nudt16l1, Pam16, Papss1, Park7, Pbld1, Pccb, Pcsk7, Pdzd11, Pfdn1, Pggt1b, Phb2, Pitpnb, Plcg1, Pld2, Pmpca, Polg2,
Poll, Popdc2, Ppp1ca, Ppp2ca, Prph, Prps1, Prss8, Psmb10, Psmb3, Psmb7, Psmc2, Psmd12, Psmd2, Psmd3, Psmd4, Psme4, PTHR1, Puf60, Rai14, Rangrf, Rarres2, Rbis, Rela, Ren, Rhoa,
Rhoc, Rnf7, Rock2, Rpl10a, Rpl12, Rpl23, Rpl39, Rpl6, Rpp14, Rps11, Rps15, Rps17, Rps19, Rps20, Rps6, Samm50, Sar1b, Sdhb, Selenbp1, Septin4, Sf3b2, Sft2d1, Slc17a5, Slc22a1, Slc25a10,
Slc35b4, Slc35e3, Slc37a4, Slc44a4, Slc48a1, Slc6a18, Slc7a7, Slc9a3, Slpi, Snapin, Sod2, Srsf5, Stau1, Stmn1, Suclg1, Sumo3, Swi5, Taldo1, Tbca, Tbxa2r, Tfam, Thnsl2, Timm10, Timm13, Tmem134,
Tmem147, Tmem14c, Tmem176a, Tmem205, Tmem223, Tmem256, Tmem50b, Tmt1a, Tnfsf12, Tns1, Tpcn1, Tprg1l, Trap1, Trim35, Trpc4ap, Tsn, Tst, Txn1, Txndc15, Uap1l1, Ubqln1, Ugdh, Unc93b1, Ung, Upb1,
Uso1, Usp2, Vdac2, Vps51, Washc3, Wfdc2

Down-regulated or lower (294):
Aadat, Acadl, Acd, Acss2, Acta2, Adcy4, Aif1, Akr1b1, Akr7a3, Aldh6a1, Ankrd13c, Ap2m1, Apcs, Arf4, Arl2bp, Arl8b, Atp5f1c, Atp5f1d, Atp5mc2, Atp5pb, Atp6ap2, Atp6v0e2, Atp6v1f, Atrnl1, Bach1,
Bcap31, Bkgd, Bri3, Btbd1, Bzw1, C18h18orf32, C1qbp, Calb1, Calm2, Canx, Cd63, Cd74, Cdc42, Cdo1, Ces1c, Cfl1, Chd1l, Chmp5, Chpt1, Cisd1, Cks1b, Clp1, Cltc, Cltrn, Cnn3,
Coa5, Commd8, Cox14, Cox19, Cox5a, Cpeb4, Cr1l, Crym, Cryz, Ctsh, Cxxc5, Cyb5b, Cycs, Cyp2e1, Cyp4a8, Dhx16, Dio1, Dmgdh, Dnpep, Dpp4, Dstn, Dusp7, Dync1i2, Eif4g2, Eln,
Enpep, Eps8, Ermp1, Ethe1, Fbp1, Flna, Fmo1, Ftcd, Fxyd2, G6pc1, Gatm, Gc, Gchfr, Gclc, Gclm, Gpm6a, Gpx3, Grhpr, Grn, Gsta2, Gstp1, Haao, Hand1, HIAT1, Hif1a,
HIST1H4B, Hsbp1, Iah1, Id2, Idh3g, Ifngr1, Igfbp5, Immt, Irf2bpl, Itpa, Jtb, Kank1, Kdelr2, Kiaa1191, Kifap3, Kmo, Kmt2b, Kynu, Lactb2, Lamp2, Lamtor1, Laptm4b, Ldha, LOC103690178, LOC302085,
LOC690109, Lrp2, Lrpprc, Lypla1, Mavs, Mcrip2, Mdh2, Mgp, Micu3, Mmp14, Mpnd, Mrfap1, Mtarc2, Mtmr2, Naxd, Ndrg1, Ndufb11, Ndufb5, Ndufb8, Ndufs2, Ndufs6, Nedd4, Nek7, Nherf1, Nipsnap1,
Nit1, Nlrp6, Nme2, Nnt, Nomo1, Nptn, Nrep, Osbpl9, Osgin1, Ostf1, Pabir1, Pacc1, Pah, Palm2akap2, Pcbp1, Pcca, Pck1, Pcolce, Pdia3, Pdzk1ip1, Pgam1, Pgcka1, Plekhb2, Pllp, Pnrc1,
Pc, Ppfibp1, Ppp1cc, Ppp1r1a, Ppp3ca, Ppp4r3a, Prdx1, Prdx2, Prkar1a, Psat1, Psma2, Psmc1, Psme1, Psmg1, Pth2r, Pts, Pttg1ip, Pxmp4, Pyroxd2, Rab17, Rab29, Rab5if, Rad23b, Rbp1, Retsat,
Rfk, RGD1561181, RGD1564906, RGD1565157, Rheb, Rin2, Rnf19a, Rpl10, Rpl29, Rpl32, Rps3a, Rps8, Rpsa, Rraga, S100a16, Scamp2, Sdcbp, Sdhd, Selenop, Selenow, Serf2, Sert1, Sft2d2, Slc22a12, Slc22a18,
Slc25a3, Slc25a30, Slc30a9, Slc31a2, Slc39a8, Slc3a1, Slc4a4, Slc7a12, Slco1a1, Slco1a8, Slx9, Smad5, Smpd1, Snn, Snrpb, Snw1, Snx6, Sod1, Son, Sorbs1, Sostdc1, Sparc, Spp1, Src, Ssr2,
Stmp1, Stt3b, Sub1, Tagln2, Tceal9, Tcp1, Tgm2, Thada, Thap4, Timm23, Tm9sf2, Tmed10, Tmed2, Tmed7, Tmed9, Tmem11, Tmem183a, Tmem50a, Tpt1, Trak1, Trappc13, Trappc2, Trappc6a, Tsc22d1, Tsen34,
Tspan12, Tuba1b, Uba2, Ubl3, Ubr7, Ufsp2, Umod, Uqcrc2, Uqcrh, Urod, Use1, Usp14, Vdac3, Vegfa, Vps29, Wls, Yipf5, Zc3h15-ps3, Zfand6

Gene set: Ubenimex-1300 mg/kg in Water-Rat-Kidney-1d
